Gene set: LJP005 HEPG2 24H-mitoxantrone-3.33
Species: Homo sapiens
Database: Enrichr library LINCS L1000 Chem Pert
Set type: genes differentially expressed after treatment with a drug or compound
Resource: https://clue.io/

Up-regulated or higher (194):
ABCG1, ABHD4, ACKR3, ALCAM, ALDH1A3, AMIGO2, APLP2, AQP3, ARL6IP5, ATF3, ATMIN, ATP1B1, ATP2B1, BAMBI, BCHE, BCL3, BHLHE41, BLCAP, BRD2, BTG1, BTG2, BTG3, C6orf62, CAV1, CD44,
CD52, CD9, CDKN1A, CDKN1C, CELF2, CITED2, CLEC2B, CLGN, CLU, COL4A6, CPM, CST3, CSTA, CTSL, CXCL13, DDB2, DUSP1, DUSP6, EGR1, EGR2, EMP1, EMP3, ENPP4, EPHX1, FAM13A,
FCMR, FOS, FOSB, FOSL1, FUCA1, FZD7, GADD45A, GADD45B, GAS1, GEM, GNG11, GNS, GOLGA8A, GOLGA8B, GPC1, GPR137B, GPRC5A, GPSM3, GRN, GSTM3, GUSBP3, H1-2, H2AC25, H2AC6, H2BC12,
H2BC12L, H2BC4, H2BC5, H2BC6, H3C10, H4C8, HES1, HEXIM1, HLA-DQA1, HSP90B1, IDS, IER5, IFI6, IGFBP3, INPP1, ISCU, JADE2, JAG1, JUNB, KCNMA1, KLF11, KLF4, KLHL24, KRT5, KRT6A,
KYNU, LGMN, LHX2, LIMCH1, LOC100170939, LRP10, LRPAP1, LUC7L3, LYPD1, MAGEA3, MAGEA6, MAN2B1, MIR22HG, MMP19, MS4A4A, MTSS1, MYLIP, NCAM1, NCF2, NPIPB3, NPTX2, NT5E, OLFML2A, P4HA2, PALLD,
PBX3, PDGFC, PDGFD, PEG3, PHF1, PHLDA2, PIK3R3, PLA2G15, PLAT, PLK2, PMAIP1, PNMA1, POLG2, PPM1D, PTHLH, PTN, RAB31, RALGDS, RIOK3, RNF139, RPL37A, RPL38, RPS11, RRAGD, RSL1D1,
RSRP1, RUNX3, S100A2, SAT1, SCPEP1, SELENOP, SERPINE1, SFN, SGCB, SH3BGRL, SLC30A1, SMAD3, SNAI2, SRSF6, TAP1, TENT5A, TFRC, TGFA, THBD, THBS1, TIGAR, TKTL1, TMBIM6, TMSB15A, TOB1,
TP53I3, TPBG, TRIB2, TSC22D3, TSPAN3, TUFT1, TWF2, TWIST1, TXNIP, TXNL4B, UBL3, UBXN7, VIM, WLS, XIST, ZMAT3, ZNF14, ZNF331, ZNF91

Down-regulated or lower (132):
PRDX2, CHD1L, DPP4, SPC25, GINS1, LBR, NAP1L1, RERE, DLGAP5, RNASE4, CLTA, CCNB2, DCPH1, GRHPR, SRP72, TSPAN8, PARP2, RBPMS, PLCXD1, FGA, PEBP1, LTF, SKP2, ERBB3, MAD2L1,
PLA2G2A, PSMG1, CCNA2, GPATCH8, MCM5, AMDHD2, CD34, COBLL1, YWHAH, MUC5B, SLC6A14, DMD, ACSL3, TF, NAMPT, NME4, ANXA7, ANXA3, FGG, CRISP3, TESC, MELK, ALDH2, MRPL15, MCM6,
TM9SF3, RFC3, MSH2, IGHD, PRC1, SYNCRIP, PBK, ELF5, KIF11, IARS1, TCN1, C4BPA, HMGA2, IL1R2, POLE2, VCAN, SPARC, SCRG1, SKIC8, AARS1, NUP43, EIF1AY, DNPH1, PNN, SLC1A4,
IPO7, FCER1A, MRPL12, CHI3L1, U2SURP, GMDS, HMGCS1, PLK1, DDX3Y, SCD, RPL22, TOP2A, PAIP1, GAS2, PRKDC, TMEM97, SEPHS1, AMD1, XBP1, LSM6, PSAT1, USP7, CHI3L2, KIF1B, FGB,
MEX3D, EPRS1, VCAM1, CEBPA, CHEK2, TPM1, PYCR1, XPOT, POLD2, CLIC4, CCND2, AGT, SORBS3, FGFR3, STOML2, YARS1, QDPR, DCK, SERPINA3, ABCC6, ASPM, ECD, PROM1, COL1A2, SLC7A11,
MSH6, TIA1, LRBA, KDM5D, MCM3, NPY, LGR5
